# BRD-A17065207_-666_ASC_24.0_h_10.0_um

Organism: Homo sapiens
Source: Harmonizome dataset LINCS L1000 CMAP Signatures of Differentially Expressed Genes for Small Molecules
Set type: small molecule perturbation
Association: gene-small molecule associations by differential expression of gene following small molecule perturbation
Measurement: gene expression by L1000 assay

Increased expression (126):
1060P11.3, ACBD3, AKAP17A, ARF4, ARFGAP3, ARMCX2, ASNS, ATF6, ATG3, ATP6V0B, BBX, BTG3, CCPG1, CD55, CDIPT, CDK2AP2, CDKN1B, CHAC1, COPA, CSGALNACT1, CTH, CXADR, CYB561, DAP, DDIT3,
DNAJB2, DNAJB9, DNAJC12, DNAJC6, DPH2, DRC9, EIF2AK3, EPRS1, FICD, GFUS, GOLT1B, GOT1, HERPUD1, HNRNPH1, HSPA13, HSPA9, ICAM3, IFT20, IFT25, IGHD, IGHM, IGKC, IGKV1-5, IGKV3-20, IGKV4-1,
IGL, IGLJ3, IGLV2-23, KCNK1, KIF5C, KLHDC2, LCN2, LTF, MAGEA3, MAGEA6, MAGEH1, MALT1, MANF, MARCHF6, MPC1, MUC4, MXI1, MZB1, NARS1, NEBL, NEDD4L, NME7, NPRL2, NR1D2, NR4A2,
NUCB2, OLFM4, OSBPL2, P4HA2, PCP4, PDZK1IP1, PER2, PLXNC1, POU2AF1, PPIE, PSIP1, PSMC4, QPCT, RALA, RBKS, REG1A, REXO2, RIOK3, RIOX2, RNF167, RNMT, RPS11, RRP12, SARAF, SARS1,
SEC22B, SEC24A, SERPINB4, SH3BGR, SLC1A4, SLC39A14, SLC7A1, SLC7A11, SQSTM1, SRPRA, SRPRB, ST6GALNAC5, SULF1, TARS1, TERF2IP, TM9SF2, TNFRSF10B, TPD52, TPD52L1, TRIB3, TRIM29, TXNL4B, WARS1, WDR45, WIPI1,
XIST

Decreased expression (215):
ACAT2, ACLY, ACSL1, ADAMTS1, ADD3, ADGRE5, ADH1B, ADIPOQ, ADIRF, ADM, AGTR1, AK4, AKAP12, AKR1C2, AKR1C3, AKT1, ALDOC, ANGPTL4, ANPEP, AOC3, AOX1, APLP2, APOC1, ARPC1B, ATP2B4,
AZGP1, BCHE, BLVRA, C1QA, C1QB, C7, CA12, CALM1, CAV1, CAV2, CCDC85B, CCN2, CCND1, CD320, CD36, CD59, CD69, CD9, CDC20, CDC42EP3, CEBPA, CFD, CHRDL1, COL4A2, COLEC12,
COTL1, CPM, CRYBG1, CSTA, CXCL12, CXCL14, CYB5A, CYP1A1, CYTL1, DBI, DCN, DDX3Y, DEPP1, DHCR7, DLC1, DUSP1, DUSP4, DUSP6, EBP, ECM1, EFEMP1, EIF1AY, ELN, EMP1, ENG,
ENPP2, EPS8, FABP4, FABP5, FADS2, FAH, FAM13A, FAR2, FASN, FAT1, FBLN1, FCGRT, FERMT1, FHL1, FLRT2, FN1, FOSL1, FST, FSTL1, FXYD5, G0S2, GADD45B, GEM, GHR, GPC1,
GPD1, GPX3, GSTM3, HBB, HILPDA, HK1, HMGB1, HPRT1, HSPB1, HSPB7, ID3, IGFBP3, IGFBP4, IGFBP6, IGFBP7, INSIG1, ITGB5, KANK1, KDM5D, KLF2, KRT19, LAMB1, LAMC1, LBR, LGALS3BP,
LOXL1, LPL, LY6E, MARCKSL1, MARCO, MBNL1, MDK, MECOM, MEIS2, MGLL, MMD, MSMO1, MTSS1, MYC, MYO1B, NEDD9, NETO2, NPY1R, NQO1, NR2F2, NSDHL, NT5E, OPN3, PCOLCE2, PDGFRA,
PFKFB3, PHLDA1, PKM, PLCB1, PLIN1, PLIN2, PPARG, PPP1R1A, PRC1, PRKAR2B, PRSS23, PXDN, PXMP2, PYCARD, PYGL, QSOX1, RBP4, RGCC, RGS2, RHOB, RHOBTB3, RIDA, RNF128, RPL31, RPS4Y1,
S100A10, S100A4, S100A8, SCD, SEPTIN11, SERPINE1, SERPINE2, SERPINF1, SFRP1, SH3BGRL3, SHB, SLC16A3, SLC2A3, SLC2A6, SLCO4A1, SMAGP, SPRY4, SRPX, SYNE3, TAC1, TAGLN, TBC1D9, TFPI, TGFBI, TGFBR2,
TIMP3, TIMP4, TLE1, TM4SF1, TMEM164, TPM1, TPSAB1, TRAF3IP2, TRAM2, TSPAN3, TSPAN4, TUBB6, UGP2, VCL, ZFP36L1
